# EPX

Organism: Homo sapiens
Source: Enrichr library LINCS L1000 CRISPR KO Consensus Sigs
Set type: genes differentially expressed after knockdown, knockout, mutation or overexpression of the named gene
Resource: https://maayanlab.cloud/sigcom-lincs/#/Download

Up-regulated or higher (245):
ABAT, ABCC4, ACBD3, ACP5, ACSL1, ACTC1, ADAM9, ADIRF, AGL, AGRN, ALCAM, ALDH8A1, AP5M1, APOBEC3B, AQP1, ARPP19, ATP13A3, BHMT2, BRD4, C1D, C2CD2, CAMSAP2, CAPZA2, CCDC6, CCL19,
CCL2, CCNG2, CD40, CD58, CDC42EP3, CDK8, CITED2, CKS2, CLDN3, CLIC5, CLPX, COL4A2, COL4A3, CORO1C, COX7B, COXFA4, CPA3, CRISPLD2, CRYM, CSRP1, CST7, CXCL13, CXCL14, CXCL9, CYFIP2,
CYP1B1, DBI, DCPH1, DEPTOR, DHCR24, DHCR7, DLGAP5, DNAJB6, DNASE1L1, DUSP5, EBI3, EFR3A, EIF1AY, ELF4, EMX2, EPS15, FADS2, FAM3C, FARP1, FGFR2, FLRT3, FOLR1, FXYD2, GALNT1, GAREM1,
GBE1, GEM, GGH, GLS, GNAL, GPC4, GPNMB, GPR137B, GREM1, GRSF1, HAT1, HAUS3, HAVCR1, HBD, HMG20A, HMGCS1, HMGCS2, HMGN3, HOXC10, HPGD, HPN, HSD17B6, HSPB8, HSPH1, HTATIP2,
IDO1, IFT25, INHBA, IQCE, ITPRID2, JCHAIN, KCNJ15, KCNK1, KCNN3, KCNS3, KL, KYAT3, LAMA5, LBH, LIPT1, LRP2, LSM5, LY96, MAD2L1, MAP2K1, MBNL1, MELK, MET, METTL5, MICU2,
MITF, MLLT11, MOB4, MSMO1, NDC80, NDNF, NFATC3, NLK, NOTCH2, NPC2, NPTN, NPY1R, NUP58, ORAI3, ORC4, OSBPL8, OSBPL9, PAWR, PAX5, PCLO, PCP4, PDCD10, PDGFC, PERP, PFDN4,
PHACTR2, PHTF2, PKP4, PLA1A, PLEKHA5, PLXNB2, PPM1A, PPP2R5E, PRKCI, PRPF40A, PRSS8, PTER, PTP4A1, PTPN3, QPCT, QPRT, RAB21, RAB2A, RAI14, RAP2A, RAPGEF2, RASA4, RBM47, RBPMS, RDH14,
REV1, RFX5, RIDA, RIT1, RNF11, RNF111, RNF115, RNF6, RPS27L, RRAGD, SALL1, SC5D, SEC24B, SEMA3C, SERPING1, SETBP1, SIK1, SLC17A3, SLC19A2, SLC1A1, SLC30A1, SLC35F2, SLC3A1, SLC7A8, SLCO4C1,
SMAD7, SMC2, SNAP23, SP3, SQLE, STAG2, STARD7, STK26, SUPV3L1, TACSTD2, TBC1D9, TBL1X, TES, TFB2M, TFPI2, TIMM9, TLE4, TMEM106B, TMEM131, TNNT1, TNS1, TOB1, TPBG, TPD52L1, TPSAB1,
TPSB2, TPST2, TRIM8, TRIP6, TSPYL5, TXNDC9, UBQLN2, UGCG, UNC50, USP12, VCAM1, WASF1, WT1, XCL1, ZBTB1, ZBTB18, ZFAND1, ZFAND6, ZMYM2, ZNF12

Down-regulated or lower (243):
ABCA8, ABCG2, ABHD17A, ABLIM1, ACTA2, ACTB, ACTG2, ACTL6A, ADAMTS5, ADGRE1, ADM, ADORA2B, AFP, AHCY, AHNAK, ALDH1A3, ALDH9A1, ALOX5AP, ANG, ANXA2, AP1S1, APH1A, APOC2, ARHGAP32, ARPC3,
ATP10B, ATP6V0E2, ATP9A, BAALC, BAX, BTNL8, C3, CALB2, CAMK2N1, CASP1, CCT5, CD14, CD34, CDC42, CDC42SE1, CDKN2C, CEACAM1, CHI3L2, CHL1, CHPT1, CKAP4, CLCA1, CLTB, COG7, CPNE1,
CRK, CSF1, CST3, CTNNB1, CXADR, CXCL5, CXCL8, CYB5R2, DEPP1, DHRS3, DLST, DNAJB1, DNAJC7, DYRK3, EDF1, EEF1A2, EFNA5, EMP1, EPS8L3, ERGIC3, F2RL1, F3, FABP7, FAR2, FCGBP,
FERMT1, GALNT6, GAP43, GATA6, GATC, GFAP, GFPT2, GLTP, GMDS, GPC3, GSTM3, HEBP2, HNRNPH1, HOXA5, HSP90B1, IFI27, IFRD2, IKBKE, IL17RB, IL1RAP, IL2RG, IQGAP2, ITM2A, KCTD12, KLF2,
KLF4, KLHDC8A, LAIR1, LAMA4, LAMB3, LCN2, LCP2, LEFTY1, LGALS3, LGALS4, LGR5, LMNB1, LMO4, LPL, LTA4H, LYN, MAB21L2, MAP2K6, MARCKS, MEX3D, MGP, MIA, MORC4, MRTO4, MSX1,
MTMR11, MTUS1, MUC2, NDFIP1, NOL3, NPIPB3, NPM1, OAT, OAZ1, ODAM, OPHN1, PAX6, PDAP1, PDE4B, PDIA3, PDIA6, PDPN, PDZD2, PEG3, PFDN6, PI3, PIM1, PITX1, PLA2G2A, PLAC8,
PLBD1, PLEKHB1, PLEKHJ1, PLIN3, PLLP, PMM2, PMP2, PMP22, PRMT1, PRPH, PRPS1, PRR11, PRSS21, PRSS3, PSMA7, PTPRN2, PTX3, PWP1, PXDN, R3HDM4, RAB6B, RALY, RARRES1, RBM39, RBP1,
REG1A, REG3A, RELB, RELN, RFNG, RIOX2, RNH1, ROBO1, RPP40, S100A10, S100A8, S100B, SCD5, SCG2, SCRG1, SEC61A1, SERPINA1, SERPINA3, SERPINA5, SERPINB1, SERPINB5, SERPINB6, SERPINF1, SET, SLA,
SLC12A2, SLC17A9, SLC25A37, SLC25A6, SLC35G2, SLC5A6, SLPI, SNAP25, SNCAIP, SNX17, SOX9, SPARCL1, SPINK1, SRM, SRPRB, SRPX, SRPX2, SRSF6, STAC, STAR, STEAP1, STK10, STMN2, STMN4, TCF7,
TF, THBS1, TIMP4, TMC5, TNFSF4, TRMT2B, TSPAN8, TUBB2A, U2AF1, VNN1, VPS35, VSIG4, VSNL1, XPO7, YWHAE, ZNF665, ZNF721, ZW10
